Organism: Mus musculus
Source: Enrichr library RNAseq Automatic GEO Signatures Mouse
Set type: genes differentially expressed between conditions of a GEO RNA-seq study

Up-regulated or higher (250):
Cyth1, Anxa1, Ppif, Myo1b, Adh5, Abhd14b, Mark1, Qdpr, Aass, Coq7, Ppp1r1b, Zfp970, Slc37a4, Reln, Crybg2, Plin4, Orm1, Bcl2l1, Ctsl, Smpd3, Itm2c, Gm14403, Ethe1, Tmem176b, Slc7a4,
Gm29216, Timp1, Sh3pxd2b, Cep85, Tshz2, Fh1, S100a9, Tmem50a, Me3, Atp11a, Vat1, BC049762, Gusb, Slc2a4, Gm10032, Man2a1, Prnp, Gm4045, Cd14, Ikbke, Chd9, Tchh, Spint2, Rasl10b, Nnmt,
Aprt, Sptssa, Mustn1, Gm14387, Gsta3, Rpl39-ps1, Selenbp1, Itih4, Gm18716, Sdsl, Nr4a1, Mbnl2, Zc3h12d, Gcnt2, Zbtb16, Hsd17b10, Rhobtb1, Prtn3, Gnmt, Tnfsf12, Map2k6, Pard3b, Hpx, Eif4ebp3, Stac2,
Serpina3n, Sdc4, Mif, Spcs3, Dhrs9, Lox, Il13ra1, Btg2, Pros1, Krt18, Qprt, Saa3, Slc44a1, Gfra1, Mpv17l, Jade2, Gm12182, Hmox2, Fam47e, Ccdc3, Creb3l1, Mbd1, Cyp3a13, Slc25a48, Rbm3,
Tent5c, Pcdhga8, Nrbp2, Mzt2, Shb, Camk2b, Ccdc80, Loxl2, Slc37a1, Gdf10, Mtss1, Acox2, Sds, Lpin1, Hp, Vcam1, Fgg, Gm10145, Rpl15-ps3, Slc43a1, Slc6a8, Slc41a2, Ca14, Galnt15, Cabcoco1,
Sqor, Gm8494, Litaf, Hnmt, Tmem266, Cyp2d22, Gls2, Ddost, Cfap53, Cyb561, Rd3, RP24-560O24.2, Fmo5, Tmem14c, Foxo1, Krt8, Mms19, Agxt2, Marveld3, Tob2, Morn1, H3f3b, Dsg1c, Aldh1l1, BC048546,
Stat3, Olfm2, Hoga1, Park7, Anxa6, Sfxn1, Serpina7, Saa4, Tmem176a, Myh10, Fga, Trim25, Saa2, Resf1, Hspb8, Fst, Cxcr2, Gpt2, H2-T13, Fgb, Saa1, Tnfrsf1a, Akr7a5, Slc3a1, Il1r1,
Stt3a, Hebp2, Got1, Amdhd1, Ier2, Lcn2, Zfp1003, Ambp, Ldb1, Cyp4a32, Stap2, Naga, Itih3, Dusp6, St6galnac6, Asl, H2-Q7, Itgb4, Miga1, Mast3, Gtf2a2, Adk, Tra2a, Nucks1, Itih5,
Adam11, Slc67a1, G6pdx, Prl8a1, Gm14421, Adam8, Cyp3a25, Ighg2b, Cnbd2, Dnase2b, Afmid, Adora1, Cps1, Steap4, Nrg4, Lrg1, Ighg2c, Pik3c2g, Pfkfb3, Gm29609, Atp1b1, Arid5b, Krtcap2, Gm19680, Ciart,
Zfp969, Adss1, Gpt, Ccar1, Postn, Acmsd, Gnat1, Tmem258, Tpmt, St3gal1, Inf2, Cxcl1, C4b, Ass1, Rras, Nudt4, Slc7a2, Ank3, Syne4, Prodh, Nupr2, Prg4, 1810010H24Rik, Il1rap, Shroom1

Down-regulated or lower (248):
Nnt Elovl2 Ushbp1 Slc22a23 Pkp4 Hars2 Zbtb14 Gpd1 Pus10 Sntb1 Hipk2 Iigp1 Gm4952 Serpina6 Fabp2 Decr1 Acot3 Nrp2 Mthfr Uck1 Inhbc Atp13a2 Gk Wwc1 Acot1
Mgp G0s2 Pnldc1 Nxpe2 Hmgcs2 Ugt1a10 Etfdh Tdrp Tubb4b Ttc14 Retsat Dip2a Acot8 Nr1i3 Gm20458 Cyp3a41b Map3k13 Gm14017 Lrp2bp D630045J12Rik Crat Acot4 Ucp2 Gulo Cyp4a31
H2bc4 Med12l Nsmf Hsp90aa1 Mfsd6 Ugt3a2 Nmt2 Arap2 Dcaf6 Hsf2 Decr2 Sult5a1 Dtx3l Ccnd2 Igsf11 Bicd2 Acsl1 Abcb4 Spc25 Slc16a13 Gm20422 Kctd2 E2f6 Acad11 Slc39a5
Hadhb Nav2 Enho Vtcn1 Btbd10 Trbc1 Bdh1 Cyp2d34 Hacd3 Ehhadh Pdzk1 Hadha Pisd Nudt5 Umps Rab43 Atp9a Prxl2c Slc25a45 Taf7 Tut4 Hycc2 Hspa4l Cmip Slc17a2
Rhbg Tmem64 Erdr1x Dct Endod1 Adtrp Hsd17b4 Abcd3 Slc25a20 Ifngr2 Cyp4a10 Sass6 Pam16l D130043K22Rik Cyp3a44 Nup43 Mdfic Acadm Ech1 Rnf225 Dgkh Kcnk10 Cpt2 Sgtb Defb1
Zxdb Cerkl Slc23a2 Tlr5 9030619P08Rik Adra1a Ubqln4 Cyp7a1 Ugt3a1 Lipa Ar Lipc Lifr Fscn1 Rnf24 Aldh3a2 Ptpa Nectin3 Ngfr Hsdl2 RP23-220F20.2 Cdc42bpa Kdsr Ankrd46 Shmt1
Mndal Mup18 Cyp3a16 Smad6 Gm43302 Fahd1 Igfals Abhd6 Fam25a Acot2 Vnn1 Ugt2b37 Asap3 Lgr5 Klrc1 Mki67 Wrnip1 Gm15375 Pgm2l1 Abhd2 Mmd Spon2 Nceh1 Fcgrt Ddo
Cept1 Abcd2 Klhl7 Gdf15 Agpat3 Sec14l2 Vwa8 Fas Asb13 Mertk Trip13 Rab30 Als2 Dedd Cpt1b Ubc Eci1 Nr3c2 Mme Acot12 GM20390 Smim10l1 Lman2l Camkk2 Tmem254
Acaa1b Dio1 A1bg Slc16a1 Ralgps2 Kbtbd12 Apoa4 Epb41l4b Ttll5 Trpv2 Lonp2 Lamb3 Stk16 Slc22a1 Cbfa2t3 Sipa1l1 Nrep Dmrt2 Sh3bgrl2 Nelfcd Phospho1 Pctp Nadk Atp2b2 Chdh
Fam171a1 Chrna2 Ctse Mgll Bbox1 Gm9923 Slc22a5 Oplah Glul Angptl8 Fabp1 Tmem80 Acss3 Fam89a Crot Hsd17b11 Paqr9 E2f8 1700030J22Rik Ighm Ppp1r2-ps4 Fam117a Acat1

Gene list: Gene P75Ntr Knockout Liver GSE122424 1
Study: GSE122424
